Gene set: Sunitinib
Species: Homo sapiens
Database: Enrichr library Proteomics Drug Atlas 2023
Set type: proteins whose abundance changes after treatment with a compound
Resource: https://www.nature.com/articles/s41587-022-01539-0

Up-regulated or higher (148):
- ABHD17C (abhydrolase domain containing 17C, depalmitoylase)
- ACSF2 (acyl-CoA synthetase family member 2)
- ACSS2 (acyl-CoA synthetase short chain family member 2)
- ACVR1B (activin A receptor type 1B)
- ADGRG6 (adhesion G protein-coupled receptor G6)
- ADIPOR1 (adiponectin receptor 1)
- ALDH3B1 (aldehyde dehydrogenase 3 family member B1)
- APLP2 (amyloid beta precursor like protein 2)
- APOB (apolipoprotein B)
- APOE (apolipoprotein E)
- APP (amyloid beta precursor protein)
- AREG (amphiregulin)
- AXL (AXL receptor tyrosine kinase)
- BMERB1 (bMERB domain containing 1)
- BMPR1A (bone morphogenetic protein receptor type 1A)
- BMPR1B (bone morphogenetic protein receptor type 1B)
- BRD9 (bromodomain containing 9)
- BTBD3 (BTB domain containing 3)
- CALCOCO1 (calcium binding and coiled-coil domain 1)
- CALCOCO2 (calcium binding and coiled-coil domain 2)
- CALHM2 (calcium homeostasis modulator family member 2)
- CCDC127 (coiled-coil domain containing 127)
- CCDC158 (coiled-coil domain containing 158)
- CCPG1 (cell cycle progression 1)
- CD63 (CD63 molecule)
- CDKN1A (cyclin dependent kinase inhibitor 1A)
- CLDN3 (claudin 3)
- CLDND1 (claudin domain containing 1)
- CLK1 (CDC like kinase 1)
- CLK4 (CDC like kinase 4)
- COL14A1 (collagen type XIV alpha 1 chain)
- COQ8A (coenzyme Q8A)
- CSNK1G3 (casein kinase 1 gamma 3)
- CYP51A1 (cytochrome P450 family 51 subfamily A member 1)
- DDR1 (discoidin domain receptor tyrosine kinase 1)
- DHCR7 (7-dehydrocholesterol reductase)
- DNASE2 (deoxyribonuclease 2, lysosomal)
- DTNA (dystrobrevin alpha)
- ELF3 (E74 like ETS transcription factor 3)
- ENPP5 (ectonucleotide pyrophosphatase/phosphodiesterase family member 5)
- ERG28 (ergosterol biosynthesis 28 homolog)
- ESCO1 (establishment of sister chromatid cohesion N-acetyltransferase 1)
- F2 (coagulation factor II, thrombin)
- F2R (coagulation factor II thrombin receptor)
- F2RL1 (F2R like trypsin receptor 1)
- F5 (coagulation factor V)
- FADS1 (fatty acid desaturase 1)
- FBRSL1 (fibrosin like 1)
- FBXL20 (F-box and leucine rich repeat protein 20)
- FBXL8 (F-box and leucine rich repeat protein 8)
- FDFT1 (farnesyl-diphosphate farnesyltransferase 1)
- FGFBP1 (fibroblast growth factor binding protein 1)
- FN1 (fibronectin 1)
- GDF15 (growth differentiation factor 15)
- GRB7 (growth factor receptor bound protein 7)
- GRN (granulin precursor)
- H6PD (hexose-6-phosphate dehydrogenase/glucose 1-dehydrogenase)
- HBA1 (hemoglobin subunit alpha 1)
- HGFAC (HGF activator)
- HMGCR (3-hydroxy-3-methylglutaryl-CoA reductase)
- HMGCS1 (3-hydroxy-3-methylglutaryl-CoA synthase 1)
- HSD17B7 (hydroxysteroid 17-beta dehydrogenase 7)
- IDI1 (isopentenyl-diphosphate delta isomerase 1)
- IFITM3 (interferon induced transmembrane protein 3)
- IFNGR1 (interferon gamma receptor 1)
- IFRD1 (interferon related developmental regulator 1)
- IL10RB (interleukin 10 receptor subunit beta)
- ITM2B (integral membrane protein 2B)
- ITM2C (integral membrane protein 2C)
- JAK1 (Janus kinase 1)
- KDM5B (lysine demethylase 5B)
- KMT2B (lysine methyltransferase 2B)
- LAMA3 (laminin subunit alpha 3)
- LAMB2 (laminin subunit beta 2)
- LDLR (low density lipoprotein receptor)
- LMBRD1 (LMBR1 domain containing 1)
- LPIN1 (lipin 1)
- LRP10 (LDL receptor related protein 10)
- LSS (lanosterol synthase)
- MAN1A1 (mannosidase alpha class 1A member 1)
- MAP1LC3B2 (microtubule associated protein 1 light chain 3 beta 2)
- MFGE8 (milk fat globule EGF and factor V/VIII domain containing)
- MSMO1 (methylsterol monooxygenase 1)
- MTHFR (methylenetetrahydrofolate reductase)
- MVK (mevalonate kinase)
- MYADM (myeloid associated differentiation marker)
- NBR1 (NBR1 autophagy cargo receptor)
- NCOA4 (nuclear receptor coactivator 4)
- NDFIP1 (Nedd4 family interacting protein 1)
- NDFIP2 (Nedd4 family interacting protein 2)
- NEO1 (neogenin 1)
- NIPSNAP3A (nipsnap homolog 3A)
- NUCKS1 (nuclear casein kinase and cyclin dependent kinase substrate 1)
- OPTN (optineurin)
- OSMR (oncostatin M receptor)
- PBXIP1 (PBX homeobox interacting protein 1)
- PCK2 (phosphoenolpyruvate carboxykinase 2, mitochondrial)
- PCMTD2 (protein-L-isoaspartate (D-aspartate) O-methyltransferase domain containing 2)
- PDCD4 (programmed cell death 4)
- PEX19 (peroxisomal biogenesis factor 19)
- PLA2G6 (phospholipase A2 group VI)
- PLD3 (phospholipase D family member 3)
- PLEC (plectin)
- PPL (periplakin)
- PRNP (prion protein (Kanno blood group))
- PRSS8 (serine protease 8)
- PSAP (prosaposin)
- PTPRF (protein tyrosine phosphatase receptor type F)
- PTPRS (protein tyrosine phosphatase receptor type S)
- PTPRU (protein tyrosine phosphatase receptor type U)
- R3HDM4 (R3H domain containing 4)
- RNF149 (ring finger protein 149)
- SCD (stearoyl-CoA desaturase)
- SDC4 (syndecan 4)
- SDCBP (syndecan binding protein)
- SERINC1 (serine incorporator 1)
- SERINC3 (serine incorporator 3)
- SERPINE1 (serpin family E member 1)
- SIGIRR (single Ig and TIR domain containing)
- SLC38A2 (solute carrier family 38 member 2)
- SLFN5 (schlafen family member 5)
- SPINT2 (serine peptidase inhibitor, Kunitz type 2)
- SPPL2B (signal peptide peptidase like 2B)
- SQLE (squalene epoxidase)
- SQSTM1 (sequestosome 1)
- STX6 (syntaxin 6)
- SYT1 (synaptotagmin 1)
- SYTL1 (synaptotagmin like 1)
- TAX1BP1 (Tax1 binding protein 1)
- TGFB1I1 (transforming growth factor beta 1 induced transcript 1)
- TGFBR1 (transforming growth factor beta receptor 1)
- TM7SF2 (transmembrane 7 superfamily member 2)
- TMEM200A (transmembrane protein 200A)
- TMEM51 (transmembrane protein 51)
- TMEM59 (transmembrane protein 59)
- TMOD2 (tropomodulin 2)
- TMT1A (thiol methyltransferase 1A)
- TNFRSF10B (TNF receptor superfamily member 10b)
- TNFRSF10D (TNF receptor superfamily member 10d)
- TP53I3 (tumor protein p53 inducible protein 3)
- TPRG1L (tumor protein p63 regulated 1 like)
- TRIM2 (tripartite motif containing 2)
- UGCG (UDP-glucose ceramide glucosyltransferase)
- UNC80 (unc-80 subunit of NALCN channel complex)
- VEZT (vezatin, adherens junctions transmembrane protein)
- VSIR (V-set immunoregulatory receptor)
- VTN (vitronectin)
- YPEL5 (yippee like 5)

Down-regulated or lower (147):
MCM8, TACC3, PCLAF, DONSON, WDR76, PDSS1, STARD7, CDC6, LRRC58, UBE2T, USP37, RPS6KA4, MCM10, GTSE1, PPRC1, TPGS1, MELK, BUB1, H1-3, MLPH, HPSE, DUOX1, RAD54B, SGO2, CKAP2,
TK1, AURKB, CKAP2L, KIF20B, DTL, ZRANB1, RAD51, KNL1, RARA, RAD51AP1, UHMK1, GCH1, KIFC1, CDCA5, SACK1D, TOP2A, ARHGAP11A, BARD1, ZWINT, RRM2, ESCO2, HSF2, PRICKLE3, PTTG1, STIL,
MAT1A, UCK2, ESPL1, DEPDC1B, HELLS, PRIMPOL, CHEK1, FANCM, DEPDC1, CLSPN, CPAP, HMMR, CDCA3, BUB1B, PRR11, USP1, EXO1, ORC6, PABPC1, AURKA, KIF2C, CDCA7, CDC20, PLK1, ZNF124,
UHRF1, CDCA8, FBXO5, ZMYND19, KLF16, CENPP, CCNB2, NAGS, KNSTRN, H1-4, TPX2, PBK, CDKN3, UBE2C, ECT2, CTSZ, ODC1, KIF18B, CCNB1, AMD1, MAP3K9, UBE2S, RBIS, SMTN, SHCBP1,
IVNS1ABP, SLBP, G2E3, PRAME, KPNA2, KIF1B, SPAG5, PMS1, SASS6, ANLN, TTK, SLC25A28, GMNN, MIS18A, ATAD2, RGS3, TYMS, TCF3, KLHL21, ARHGAP19, ZFP1, SKA2, SPDL1, DBF4, KIF20A,
NES, LARP4, PRC1, ALPK3, HNRNPA1, DLGAP5, SAPCD2, CDC123, KIF11, CDCA2, CDC7, SKP2, NET1, OBI1, PIMREG, KIF22, ZCCHC2, PRELID3B, CCNA2, DEPDC7, ZNF729, SYTL3
